# Cited2 Deficiency mouse GSE22558 sample 1182

Organism: Mus musculus
Source: Enrichr library Gene Perturbations from GEO
Set type: genes differentially expressed after knockdown, knockout, mutation or overexpression of the named gene
Resource: http://www.ncbi.nlm.nih.gov/geo/

Up-regulated or higher (312):
P2rx2, Ifih1, Fam110c, Nherf4, Dnmt3l, Smlr1, Or5b121, Prl2c2, Lats1, Lmbrd1, H2-M9, Gm9924, Pdzk1, Aldob, Hoxa11, Sarm1, Bmal2, Prss30, Kcnh3, Aqp3, Eif5a2, Btbd16, Il11, Rprm, Mrgprb2,
Gm10115, Cideb, Gbp11, Islr2, Ppwd1, Tgm1, 9430047L24Rik, Chil6, Helt, Pierce1, Mrc1, 1700067P10Rik, Tas2r116, Brinp2, Cyct, Apoa1, Tas2r118, 2610528J11Rik, Rai2, Rnase4, Cst12, Aoc1, Hbb-bt, Lce3f, Tmem130,
3110018I06Rik, Sct, Adamdec1, Mvp, Dab2, Vmn1r14, Zfp462, Vps26b, Slc7a8, Tex19.1, Crispld1, Or2t48, Trpm8, Cubn, Actbl2, Slc39a5, Cadps, Myt1, Apoa2, Or11g26, Ms4a4d, Fgg, 2900011L18Rik, Or7e168, Kctd8,
4933430I17Rik, Prss37, Fga, Or6c66b, 1700025K24Rik, Ostn, Or5k3, S100a9, Olfm5, Pate14, Ctla2a, Fxyd3, Naa50, Tas2r139, Ajap1, Apob, Dip2a, Cyp2s1, Htr2b, Lgals3, Barhl1, Raet1c, D230034L24Rik, Ttc9b, Or2ag1,
Tbc1d8, AB041806, B130063F10Rik, Hnf4a, Fmo2, Haus2, Speer4a2, Gbgt1, Slc25a45, H60a, 6030499A19RIK, Cgn, Clic6, Obox1, Glul, Cd300ld, B4galnt2, Isg15, 4930527E20Rik, Dynlt4, Insm1, Zfp991, Zfp395, Eef1akmt2, Speer5-ps1,
Or1ad6, Apoc3, Crb3, Rhox5, Or14a258, Ass1, Cbln1, Kcnj2, Klk1b16, Apoc1, Boll, Fcgrt, Ca7, Inhba, Naa11, Or2w1, Manba, Klk4, Tpsab1, Grid2ip, H2-Ea, Or7a39, Apol7b, Or6p1, Glra2,
Ly6a, Sec14l2, Lefty1, Hesx1, Pglyrp3, Stkld1, Spdef, Or1e1c, Pla2g5, Pla2g12b, Gm10782, Prl8a2, Hnmt, Stard4, Aacs, Ifi27l2a, Prl2c3, D030074K08Rik, Scd1, Eci3, Mttp, Or4c108, Gdf3, Ecrg4, Serpinf2,
Plscr1l1, Igsf21, Npy, Cldn2, Mt1, Apoc2, Pla2g3, Amn, Pik3r5, Sigirr, Slc13a4, Il12b, Spink1, F10, 0610006L08Rik, C030014C12Rik, Prl4a1, Cdhr5, Slamf9, Or5b96, Ppp4r2, Trim50, Adat2, Nodal, Lrrn1,
Tfcp2l1, Defb18, Fbxw20, Ctsh, Frey1, Txnip, Nmi, Or5m11b, Or5k15, Mroh5, Dipk1c, D930007N19Rik, Or2w6, Or10g9b, Rhox9, Spmip8, Or5t17, Soat2, Or1j11, Apom, Spmip5, Psg29, Gal3st1, Grp, Jakmip3,
Cdhr2, 1110020C17Rik, Gja8, 2900079J23Rik, Speer6-ps1, Cst13, Slc23a3, 1700012B09Rik, Or8b53, Msmo1, Fdps, Gm6042, Reep6, Atp1b2, Trim42, Dusp26, S100a8, Fgf5, Neurod2, Arhgef3, Ttr, Or4f58, Spp2, Gm5082, Pdcd1lg2,
Marchf11, Chrm5, Ctsc, Nostrin, Rbp4, Btk, Gm4925, Apoa4, Nxf7, Dlg4, H2ap, Slc30a2, Cfap52, Parm1, Bcl11b, Gsx2, Hapln2, Cenpe, Actl6b, Zfp759, Lgals2, Crh, Scin, Nedd9, Sgk1,
Pramel13, Mageb18, Acot3, Clca2, 4933411D12Rik, Lpo, Mllt6, Slc52a3, Sly, Psph, CYPT8, Magec2, Cfi, Trf, Cxcl15, Raet1b, Folr1, Olig1, Or1ad1, Diras2, Stmn4, Stmn3, Gk2, Mrgprb3, Gm13199,
BC051019, Hbb-bs, 4932439E07Rik, Tas2r102, Prokr2, Or52a5b, Klf2, Ddit4, Orai2, Vmn2r32, Fam227b, Or2h2c

Down-regulated or lower (288):
Defb44-ps, Cplane2, Xpa, Kcna1, Foxi2, Cypt12, Slc25a14, Slc4a1, Ptgdr2, Gabbr1, Jmy, Trim61, 2610301H18Rik, 2610016A17Rik, Dll1, Ssu2, Ffar2, Ubash3a, Or7e165, Ecel1, Cygb, Sucnr1, Scx, Gm2042, Tm4sf1,
Tcstv5a, Zpbp2, Fig4, Sost, Spcs2, Cap2, Bmp3, Zfp938, Potefam1, Sftpc, 2210409E12Rik, Or1e1f, Gm5544, 1810010K12Rik, Ppp1r1b, 4930426D05Rik, Nfe2, T, Teddm3, 4930519F16Rik, Fezf1, Ccno, Dppa1, Gm9, Egr2,
Slc15a3, Xrn1, Scpep1os, Lhx1, Mmp9, Ooep, Speer4d, Mos, Samt2b, Fam24a, En2, Fancb, Fdx1, Klk1, 4930554N03Rik, Cryba2, St18, Ripply2, Ch25h, Meox2, Ssmem1, Abcg1, Tbx1, Clec18a, Phyhipl,
Kcnk12, Or5ac23, Memo1, Or51a6, Crym, Or52e8b, Pigr, Or8u9, Wnt8b, H2-Ab1, 1700120K04Rik, 9130403I23Rik, 6430548M08Rik, Bmp5, Rtl4, Ahsp, Flrt1, Ceacam5, 5730409K12Rik, Nkx1-2, Tas2r123, Tcf15, Foxl1, Uncx, Pkdrej,
Macroh2a3, Cyp27b1, Cfb, Cks1brt, Dbh, Naalad2, Cwc15, Fbxw19, Septin12, Prph2, Iftap, Isg20, Phf19, Rtkn2, Tle6, Chmp1b2, Etohd3, Fabp4, Wnt8a, Fgf7, 6530402D11Rik, H1f7, Dnajb3, Hbb-y, Ric8a,
Gypa, Cdh20, Tex12, Ube2d-ps, 1700048O20Rik, Myl2, Ankrd55, Sgo2b, Ms4a2, Tdpoz4, Nkx3-1, Got1l1, Fcmr, Or56a5, 1700045I11Rik, Tslp, Rab32, Pyy, Cyp26a1, Tg, Tmem253, Col6a6, Tmco5b, Or10a3n, Treh,
Etnk2, Jkampl, Duoxa1, Anxa1, Vmn1r222, Hbb-bh1, Gbx2, Spry4, Spmip10, C330025O08Rik, Ifngr1, Sox10, Gnaz, Or2i1, Scn1a, Epn1, Wfdc21, Sec14l5, Tnfrsf11a, Epha2, Glp2r, Smoc2, Gm9754, Or4c111, Gm8817,
Sult2a8, Btnl10, Vma22, Or2n1c, Slc5a4a, Or51f1e, Hba-a1, Sumo3, Lrat, Pla2g2a, Or8b4, 2410124H12Rik, Nbea, Gm266, Gm9776, H2bc26, Hspb7, Akap14, Wap, 1700123K08Rik, Pak5, H2al3, Peg12, Acta1, Vmn2r91,
Cyp3a57, Hebp2, Meox1, Nppa, Etv4, Zfp677, Orm3, Olfr257, Abra, Six6, Ebf2, Klrb1c, Nme5, Pdha2, Tmem255a, Egln1, Scara3, Styk1, Ccdc159, Glb1l, Afm, Or2d4, Or7e174, Or5w20, Cited2,
Ppp1r14bl, Edn2, Rflnb, Dpys, Vmn2r-ps60, Mcm8, Lyl1, 2810407A14Rik, Ebf3, Mapre3, Slc32a1, E030030I06Rik, Cldn10, Meioc, Deup1, 2610021J01Rik, Hhatl, St8sia6, Snx3, Tex16, Gm10309, Gal, C330018D20Rik, Cbr3, Ccne2, Or6c202,
Dnajb14, Defb33, Nkx2-6, Or8b1, Phox2a, 4930408K08Rik, Hba-x, Cabcoco1, Tcta, Gm10287, Entr1, Spata31g1, Zscan5b, Sowaha, Foxe1, Or8j3c, Or4k38, Gsk3a, Or11j4, AY761185, Zfp445, 2010016I18Rik, Gulo, Tff3, Pabpc1l,
Lrit2, Foxc1, Trp73, Aadacl4fm4, Ushbp1, En1, Ssxb9, Ang3, Maf, Prdx3, Tbx6, Ripply3

Study: GSE22558
